Regulation of cell-surface TSPAN8 expression in an SPPL3 KO background in MEC, Mutation: SPPL3 (ETG121665) KO
Homo sapiens, BioGRID ORCS

KO of the hit gene results in rescue of TSPAN8 surface expression in an SPPL3 KO background

Cells: MEC (Cancer Cell Line)
Setup: Timecourse, 8 Days, Mutation: SPPL3 (ETG121665) KO
Phenotype: protein/peptide accumulation
Library: Human Two Plasmid Activity-Optimized CRISPR Knockout Library (CRISPRn, knockout, Cas9)
Format: Pool, phenotype screen
Genes scored: 832
Analysis: MaGeCK
Study: Yang J (2023), PMID 36724073

Hits (832):
B3GNT5, UGCG, SLC35A2, B4GALT5, PTAR1, SEC63, FOCAD, UGP2, INSRR, TMEM165, POU5F2, SLC6A8, CCL25, SLC22A10, ABCC11, JMJD4, RNF139, HOXA4, ZP3, ERC2, SLC13A3, LTV1, ATP6V0B, FCRLB, NUDT12,
GTF2H4, H1-4, ARAF, CA4, PRR16, VPS52, NTN3, PDLIM1, ST6GALNAC2, C9orf50, MCFD2, USP34, FAM3A, CCT3, DUSP5, IARS1, FBXL19, PRPF38B, MCL1, SLAMF7, VLDLR, IFIT1B, KRT71, CCDC82, ARL6IP4,
CCNL2, NR2F6, POLR1A, PTGIR, RUNX3, MGAT5B, HJV, CCT7, EPRS1, GLB1L3, GHRH, TRAPPC14, UBLCP1, PPP2R1B, CD82, BEST1, DNTTIP2, ENTPD8, H1-10, KCNJ3, NFAT5, SAFB, FOLR2, FSIP1, SETD1A,
GFRA1, LRRC49, XDH, SPRR2D, ZP1, NME7, SAYSD1, TECRL, KRT222, CSNK1A1, AFP, AHNAK2, GRIN3B, UPRT, MAD2L1BP, CBX8, ZNF679, TRIM33, FAM133B, S100A6, CHRNB3, GALE, CBY1, CREB3L3, DDX49,
ESRRG, PELP1, RBMX, RPL28, TMEM134, RASA3, SLC9A8, DPM1, MARK2, GNAL, BLCAP, HADHB, NBEA, PABPN1, PELO, TSR1, ACTR3, BICC1, GPALPP1, SLC41A3, CNN1, ZBTB8B, ZMYM6, BCHE, PCDH20,
KIF2C, PPP1R18, CATSPERE, STRIP2, VAT1, ZFYVE27, RRP36, SCNN1G, PRLHR, RPL32, DOK3, GRIN2C, ASCC3, DHX34, THPO, TMOD2, ARRDC1, PIK3R3, INPP5A, PLAC9, CARS1, EGFL8, FGFRL1, LMCD1, RETSAT,
TEP1, REM1, FAM91A1, MS4A10, PRKAB1, PTGER1, RHEB, TBL3, ZFP64, OSGEPL1, MYADM, RDH12, SMAP2, AFF3, IBSP, FBXL9P, PCSK7, RSPH10B, ARHGAP9, ATOH8, EMC9, JAK1, MXD4, NHLRC1, RLIM,
SLC17A7, SLC8A1, STAT5A, YY1AP1, A1BG, BCCIP, EEPD1, FANCG, FLI1, GJD2, KIAA1671, PARD3, PHTF2, PIGQ, RFPL1, SLC30A2, ST7L, SYPL2, DISP3, NSD1, REEP3, SLC2A10, SLX4, TLE2, UFC1,
VPS25, RHOXF1, TSPAN32, GPR179, PADI1, KCNK13, HHAT, BICRA, CIDEA, ZBTB25, APOL2, RAB3IL1, NDUFA8, SMCO2, BCAS4, DNAAF6, ANKLE1, DNAAF9, YBX3, ABCF1, ARID5A, BRPF3, BYSL, DEFB130A, DPH7,
EZR, FOXA1, HHATL, METTL16, MYLK2, NOL3, PABPN1L, PHF24, PPP2R5D, RPL19, RPL7L1, SGK2, SMG1, ZNF296, CCDC34, EVI5L, NOP9, OVGP1, C5, ZNF728, CERS3, ELAC1, GALR2, IDE, PLEKHA1,
SPOCK3, CMTM6, EXO5, GBP1, CHCHD7, KCNK16, LST1, MMP3, WDR24, DLD, SKA3, SRRT, DUSP15, UGT1A3, NCOA4, TPPP, POLM, RAB42, ZNF438, ADGRA1, LPAR6, MRPL41, SRSF10, C9orf152, LRRC55,
PIGX, CFAP36, PRSS50, POLR3H, CELA3B, CYSLTR2, STX11, CTNS, ASCL3, LEMD1, PPA1, RPS6KA3, SPATA6L, SPINK14, ZNF512B, PDP1, ZNF500, MCUR1, SGO1, DNAAF10, KCND3, RAB3A, SLCO1B1, DIPK2B, IRS2,
RND3, RPRD1A, COL20A1, VGLL1, CCNI2, KHDC3L, H2BC15, HERC5, RAE1, RPL14, RPL3, RPL35A, SNRPB, SRRD, TERF1, TICRR, TUBGCP2, ZNF574, PLK3, GRID1, MIMS2, FAP, PARP1, TMEM178A, LCN8,
ZNF287, ABHD14A, MAGI2, SYCP3, NSFL1C, LINC03042, KRT86, HEYL, CLMP, HS6ST3, ATP2B2, GRAMD4, KRTAP5-8, IFT57, COL18A1, NINL, RASGEF1B, SCG5, TNK1, AP3D1, DLGAP3, EXOSC1, HNF1A, ISYNA1, LETMD1,
TRMT10B, USP35, KPNA5, RMND5A, POMT2, AMT, SLC17A8, CCDC9, MNT, ATP6V0D2, DZANK1, KRT32, ZNF517, ADAM15, ASCL1, HSD11B1L, KIF5A, KNSTRN, PEX10, ZNF587B, RAB11A, GPX8, BEST4, MRPL48, DUSP8,
PNMA8A, STK32A, SPATA13, AQP6, ATP10B, CUEDC1, FAM120C, FCF1, GLI1, KLHDC1, PLEKHA7, RFX5, SPATA8, TAOK1, THAP5, ZNF567, RBBP8, TAS2R50, ITM2C, CST1, KCNQ3, KIFBP, MPPE1, SKIC3, CCDC28A,
TMEM43, CEP104, OPRM1, F8A1, AADACL2, CCNG1, CRIM1, SPATA17, TEX11, CLCA1, ZNF445, ZNF813, CCT5, DPF3, LRTM2, PHC1, CTPS1, UPK3B, DNAJB2, KCNK12, OLFML3, ATAD3B, CPXCR1, NRIP1, SHISA7,
SLC39A11, PLB1, COMMD1, UBTD1, CTC1, ATP2B4, DCANP1, ARPC5, CCPG1, NOL6, PNRC2, PPP4C, PXDNL, SCN8A, SLC5A2, SPAG9, STMN4, TMEM185B, TMEM42, USPL1, ZNF524, GRIN3A, PDCL3, SEMA6A, STAT1,
RSPH9, ZSCAN22, DGKZ, CLNS1A, ZNF341, HEY2, STEAP1, SMUG1, ANXA6, FNBP1, RHOG, KIF26B, L3MBTL1, EIF3J, SRPRA, ZNF586, CYP39A1, FAM114A2, FZD8, TXNDC9, FOXQ1, KCTD16, GPS2, ANKRD54, MAP4K1,
LUC7L2, PODXL2, NOPCHAP1, PIM2, RAB28, SERTAD1, SCN2B, UHMK1, ADAM28, CCNT1, CYTH2, DCTN6, EGLN1, HOXA13, RBBP7, SPDL1, BACE2, DUSP29, EDIL3, GAS8-AS1, KCNC1, LIN54, MAP3K6, MYH4, NUDT16L1,
RFC3, RNASEH2C, S100A4, SPNS2, SRSF11, STARD10, THOC5, TMEM239, TNIP2, YWHAH, FRMD8, LIMD1, PALB2, PARP2, SLC25A24, DNAI2, AK5, HDGFL1, RAB5C, ARL13A, DEFB136, ACTG2, SLC5A11, NDC1, ADRA2C,
C1orf105, CACNA1B, CPA5, DACH2, DGCR8, GGT6, GJB6, HTR1A, KCTD5, KIN, LCE1B, NEK8, NOL9, NOP16, PCNA, PLA2G1B, PPP2R3C, PTGES, REEP4, RICTOR, ROGDI, SENP8, SKIC2, SLC28A1, SPATA18,
TBC1D13, TREM1, TUT7, VEGFB, YME1L1, SSBP1, KLHL33, TRAF7, GJB7, STX4, IL1RAPL2, ZFYVE26, ERRFI1, ANGPTL1, NDRG2, SCGB2B2, BCAR3, MLC1, NOA1, TMEM150C, IGFBP3, PARP3, BICDL1, CMIP, COL10A1,
GET3, HBQ1, AP1S1, ZMIZ2, AJUBA, CRACR2B, NDUFAF1, ABTB2, CRACR2A, EFHC1, GSC, KCNH3, KRR1, MAP6D1, MASTL, MICU3, MOG, MVB12B, PPARGC1B, PRKACA, RBM20, RHOF, ROMO1, RTP5, SDHC,
SPSB1, TCFL5, FAABTP, ZNF668, PDCD2, ACER3, ADCY2, ARAP3, BAG4, BGLAP, C10orf55, CCDC177, CCNA2, MPL, ZNF35, LYPD5, ENO3, TP53TG3, CPA1, ABRACL, CDH9, PDCD4, MED29, ZNF503, ZZZ3,
ARR3, CSMD1, DNAJC11, ITIH1, POR, PPM1D, RPS27A, TBC1D17, UCK1, CFP, NLGN4X, LYN, RNASE2, TMC6, URM1, AIRIM, ETFBKMT, CLEC1B, KRT73, LENG1, DKKL1, U2SURP, RPS6KA6, BAIAP2L1, MTTP,
LCE1F, SRRM4, MOGAT2, MT2A, IKZF1, IL16, NOL10, ING1, NUDT1, NLN, C9orf163, HAUS3, LPCAT3, SCRN1, COX6B1, AKTIP, C11orf21, CALHM4, CARD10, CPAMD8, CXorf38, SLX9, FCN3, GDF5, HIP1,
IL25, KIF19, LAP3, MTOR, NT5M, OTOP3, P4HA2, QSOX2, RGS18, RPP14, STK24, WDR73, ZNF559, ARMC6, MZT2A, SSB, CDH22, LY6K, TRAPPC11, RFC2, RSRC1, HS3ST5, PCDHGA11, TMEM38A, XPR1,
PCMTD1, ZNF540, AK3, ALYREF, AMDHD2, B3GNT4, CERCAM, CHRM4, CIAO1, CUL3, CUTA, GATD1, HAUS5, HS3ST6, KLHL36, KRTAP12-4, MAPK7, MGLL, MYD88, NBEAL2, POP5, PSMD14, RPS23, SERPING1, SNRPD3,
TNFSF15, UQCRC2, VWA8, YEATS2, ZNF646, CSAD, EPB41L1, ZNF714, PTPN14, RAD54L, CCER1, TCF7L2, UCHL3, CFAP91, CLPB, COQ3, CYP27C1, EPHA3, GPR153, GSE1, LRRC3B, OARD1, PIP5K1C, C11orf87, MEGF9,
FAM171A1, TAGAP, PSME4, USF1, MYL7, KIF6, LRRC25, RRN3, HAX1, LRRC75B, CNOT2, NKX3-2, ZNF333, CAMSAP3, ANKRD33B, TAS1R1, BTBD17, BAD, RAB41, CCL24, LRP8, S1PR2, CRLF1, ZYG11A, TMEM40,
KIAA0408, PSKH1, SLC61A1, CENPI, CRABP2, TLR7, ADGRL3, CYCS, FBL, HAUS1, HSF5, KIF11, PI4KA, RPL11, RPL13A, RUVBL1, STAB1, USP8, PIK3R1, LHFPL4, HYCC1, INSL5, SMAD2, RIMBP2, FAR2,
PDHB, CNNM3, ACTL6A, ARHGAP45, DDB1, DDOST, DDX39B, EIF4G1, HSPB9, POTED, PPEF2, PPIL2, PSMC4, RBM10, RPS6, RPS6KA1, SMTN, SUPT6H, VPS18, SHARPIN, CFAP126, RFLNA, CD3D, COX6A1, DQX1,
FLNA, PPP1R12B, CHI3L1, H4C7, TM9SF4, HLA-DPA1, WDR35
